Organism: Homo sapiens
Source: CM4AI KOLF21J CRISPRi Gene Perturbation Atlas, Harmonizome

Up-regulated genes (179):
ACE2, ACKR2, ACOT4, AK6, AMDHD2, AMN, ANGPTL3, ANGPTL5, ANKS4B, APOL1, APOL3, AQP7, ASCL3, ASGR2, ASIC3, ATF4, ATOH1, ATP2B3, BAHCC1, BEX5, C1orf141, C1orf226, C6orf58, CAMK2B, CAPN14,
CARNS1, CASP14, CBY2, CD300C, CDC20B, CEBPB, CHRNG, CIITA, CLEC19A, CLEC1A, CLEC5A, COXFA4L2, CPNE7, CPSF3, CSDC2, CXCL16, DDX53, DEFB109B, DHDH, DQX1, DRD2, DROSHA, DTNA, EBF3, EPB42,
F8, FGF10, FGF17, FOLR3, GCNT3, GLYATL1B, GPR85, GPT, GSTA1, HCRTR1, HEATR9, HIC2, HMOX2, HSD17B3, HSPA4, ICA1, IFITM5, IL12A, IL36G, IPMK, ITGAX, ITGBL1, IZUMO1, KCNA6, KCNT1,
KIAA1755, KRT3, KRTAP5-2, KRTAP5-7, LACTBL1, LCT, LMOD2, LORICRIN, LRRK2, LYPD3, MAGEA2, MAP3K19, MEIG1, MICB, MIP, MPV17, MRC1, MSX2, MYEOV, MYF5, MYLK2, MYOZ2, NACA2, NDP, NDUFAF5,
NIPAL4, NMUR2, NONO, NOS1, NOS2, NPC1L1, NPFFR1, NPSR1, NR1H4, NR5A1, NT5C1B, NUGGC, OR10A4, OR2A5, OR52N1, PAX9, PBOV1, PCDHB6, PDYN, PLD1, PLEK2, PNMA6F, PON1, POTEE, POTEI,
POU4F1, PRR18, PRSS1, PRSS21, PTCH2, PTCRA, PTF1A, R3HDM2, R3HDML, RNASE6, ROPN1, RTN4RL1, S100A14, SACK1A, SCUBE2, SEC14L6, SERPINB8, SH3TC2, SHISA7, SIGLEC1, SLC17A3, SLC22A10, SLC30A4, SMIM38, SNAI2,
SNX20, SPHKAP, SPPL2A, SRD5A1, STMND1, STX11, SYNE3, TBC1D28, TBX5, TBXT, TCEA2, TICRR, TMEM176B, TMEM263, TNNI2, TOMM40, TSHZ2, TSLP, TSPAN19, UBE4B, UBQLN3, UROC1, USP26, UTS2B, UTS2R,
XPNPEP2, ZNF804A, ZPLD1, ZSCAN30

Silenced gene: CACNG7
